# CRCGN016_MCF10A.WT.HP_24H:O02

Organism: Homo sapiens
Source: Harmonizome dataset Carcinogenome Chemical Perturbation Carcinogenicity Signatures
Set type: small molecule perturbation
Association: gene-small molecule perturbation associations by differential expression of gene following small molecule perturbation
Measurement: gene expression by L1000 assay

UnTrt perturbation at 24 h in MCF10A.WT.HP (Carcinogenome)

Increased expression (50):
TBX2, TSEN2, ADO, CGRRF1, AMDHD2, RAB11FIP2, DBH, PHOX2A, SSBP2, RAMP1, CDH11, NRBF2, MORN1, CCL13, DPP6, ZNF205, PDCD1, HOXA11, PCDHB12, FZD8, POU3F2, WT1, FAM110A, MCUR1, ADGRB3,
PLEKHJ1, DUX4, EYA4, SAMD14, PCDHB6, GTF2A1, PUS7L, CERS1, ATXN7L1, TMOD1, PDGFRB, CHN1, HOMER1, CACNA1B, SIKE1, RUVBL1, HNRNPC, SLC6A7, ALG11, PTPN9, ATG12, SPEG, GBX1, LOC102724594, DNAAF8

Decreased expression (16):
- HMG20B (high mobility group 20B)
- TARBP1 (tRNA guanosine 2 -O-methyltransferase TARBP1)
- IARS2 (isoleucyl-tRNA synthetase 2, mitochondrial)
- DSG2 (desmoglein 2)
- TUBB6 (tubulin beta 6 class V)
- HOXA5 (homeobox A5)
- SCYL3 (SCY1 like pseudokinase 3)
- BASP1 (brain abundant membrane attached signal protein 1)
- STAT5A (signal transducer and activator of transcription 5A)
- CYFIP1 (cytoplasmic FMR1 interacting protein 1)
- ITGA5 (integrin subunit alpha 5)
- RPS6KC1 (ribosomal protein S6 kinase C1)
- PON2 (paraoxonase 2)
- PIEZO1 (piezo type mechanosensitive ion channel component 1 (Er blood group))
- ACADVL (acyl-CoA dehydrogenase very long chain)
- RNF220 (ring finger protein 220)
